CPC014 SKB 24H-s1039-10.0
Homo sapiens, Enrichr library LINCS L1000 Chem Pert

Set type: genes differentially expressed after treatment with a drug or compound
Resource: https://clue.io/

Up-regulated or higher (18):
- AOX1 (aldehyde oxidase 1)
- ASPN (asporin)
- C11orf71 (chromosome 11 open reading frame 71)
- C2orf72 (chromosome 2 open reading frame 72)
- CACTIN (cactin, spliceosome C complex subunit)
- CASP6 (caspase 6)
- CCL5 (C-C motif chemokine ligand 5)
- EHMT1 (euchromatic histone lysine methyltransferase 1)
- GAPDH (glyceraldehyde-3-phosphate dehydrogenase)
- HNRNPA3 (heterogeneous nuclear ribonucleoprotein A3)
- LILRB3 (leukocyte immunoglobulin like receptor B3)
- PMEPA1 (prostate transmembrane protein, androgen induced 1)
- PRB1 (proline rich protein BstNI subfamily 1)
- PRCP (prolylcarboxypeptidase)
- PTPN22 (protein tyrosine phosphatase non-receptor type 22)
- RASGRF1 (Ras protein specific guanine nucleotide releasing factor 1)
- TCF12 (transcription factor 12)
- TNFRSF4 (TNF receptor superfamily member 4)

Down-regulated or lower (22):
- CCP110 (centriolar coiled-coil protein 110)
- ADRA1A (adrenoceptor alpha 1A)
- OPLAH (5-oxoprolinase, ATP-hydrolysing)
- AMIGO2 (adhesion molecule with Ig like domain 2)
- GRK6 (G protein-coupled receptor kinase 6)
- CELF2 (CUGBP Elav-like family member 2)
- ACSM1 (acyl-CoA synthetase medium chain family member 1)
- PEX11A (peroxisomal biogenesis factor 11 alpha)
- CHRD (chordin)
- TEAD3 (TEA domain transcription factor 3)
- KDM6A (lysine demethylase 6A)
- MAPKBP1 (mitogen-activated protein kinase binding protein 1)
- C2CD2 (C2 calcium dependent domain containing 2)
- BZW1 (basic leucine zipper and W2 domains 1)
- DPF2 (double PHD fingers 2)
- PPP1R13B (protein phosphatase 1 regulatory subunit 13B)
- MAP2K7 (mitogen-activated protein kinase kinase 7)
- BCL6 (BCL6 transcription repressor)
- HHLA1 (HHLA1 neighbor of OC90)
- ASB4 (ankyrin repeat and SOCS box containing 4)
- FRMPD1 (FERM and PDZ domain containing 1)
- HNRNPH2 (heterogeneous nuclear ribonucleoprotein H2)
